# CPC006 H1299 6H-BRD-K68548958-20.0

Organism: Homo sapiens
Source: Enrichr library LINCS L1000 Chem Pert
Set type: genes differentially expressed after treatment with a drug or compound
Resource: https://clue.io/

Up-regulated or higher (119):
- CAPN10 (calpain 10)
- COPZ2 (coat protein complex I subunit zeta 2)
- MELK (maternal embryonic leucine zipper kinase)
- CHAF1B (chromatin assembly factor 1 subunit B)
- ESR1 (estrogen receptor 1)
- NOS3 (nitric oxide synthase 3)
- NOP16 (NOP16 nucleolar protein)
- TASOR (transcription activation suppressor)
- RFC2 (replication factor C subunit 2)
- COPS8 (COP9 signalosome subunit 8)
- PTK2B (protein tyrosine kinase 2 beta)
- PPID (peptidylprolyl isomerase D)
- ATF5 (activating transcription factor 5)
- DDX31 (DEAD-box helicase 31)
- ATP5MJ (ATP synthase membrane subunit j)
- ACO2 (aconitase 2)
- KLHL21 (kelch like family member 21)
- RETREG2 (reticulophagy regulator family member 2)
- REG1CP (regenerating family member 1 gamma, pseudogene)
- ANKRD10 (ankyrin repeat domain 10)
- CHD8 (chromodomain helicase DNA binding protein 8)
- NABP1 (nucleic acid binding protein 1)
- FAM193B (family with sequence similarity 193 member B)
- FAM32A (family with sequence similarity 32 member A)
- IL12A (interleukin 12A)
- UBE3B (ubiquitin protein ligase E3B)
- HNRNPF (heterogeneous nuclear ribonucleoprotein F)
- HSPA1A (heat shock protein family A (Hsp70) member 1A)
- PTPN13 (protein tyrosine phosphatase non-receptor type 13)
- ARHGAP35 (Rho GTPase activating protein 35)
- CPM (carboxypeptidase M)
- HNF4A (hepatocyte nuclear factor 4 alpha)
- DVL1 (dishevelled segment polarity protein 1)
- AURKA (aurora kinase A)
- EN1 (engrailed homeobox 1)
- NREP (neuronal regeneration related protein)
- CYP4B1 (cytochrome P450 family 4 subfamily B member 1)
- ARHGAP33 (Rho GTPase activating protein 33)
- BTF3P11 (basic transcription factor 3 pseudogene 11)
- CYP2A7P1 (cytochrome P450 family 2 subfamily A member 7 pseudogene 1)
- HSPH1 (heat shock protein family H (Hsp110) member 1)
- LYST (lysosomal trafficking regulator)
- CCDC25 (coiled-coil domain containing 25)
- BBX (BBX high mobility group box domain containing)
- NRIP3 (nuclear receptor interacting protein 3)
- ATG4B (autophagy related 4B cysteine peptidase)
- AQP1 (aquaporin 1 (Colton blood group))
- AIF1 (allograft inflammatory factor 1)
- ZW10 (zw10 kinetochore protein)
- GYG2 (glycogenin 2)
- UTP14A (UTP14A small subunit processome component)
- PHGDH (phosphoglycerate dehydrogenase)
- ITGB3BP (integrin subunit beta 3 binding protein)
- ZNF586 (zinc finger protein 586)
- STIMATE (STIM activating enhancer)
- NPRL3 (NPR3 like, GATOR1 complex subunit)
- BCLAF1 (BCL2 associated transcription factor 1)
- MPC2 (mitochondrial pyruvate carrier 2)
- DHX32 (DEAH-box helicase 32 (putative))
- NIPSNAP1 (nipsnap homolog 1)
- PTPN1 (protein tyrosine phosphatase non-receptor type 1)
- FABP5 (fatty acid binding protein 5)
- ZSCAN9 (zinc finger and SCAN domain containing 9)
- BRCA2 (BRCA2 DNA repair associated)
- WASHC3 (WASH complex subunit 3)
- EAF2 (ELL associated factor 2)
- ZFAND5 (zinc finger AN1-type containing 5)
- CRELD2 (CRELD disulfide isomerase 2)
- GARRE1 (granule associated Rac and RHOG effector 1)
- NUDT7 (nudix hydrolase 7)
- DGCR11 (DiGeorge syndrome critical region gene 11)
- ATP2B3 (ATPase plasma membrane Ca2+ transporting 3)
- CACNA1G (calcium voltage-gated channel subunit alpha1 G)
- ADGRE5 (adhesion G protein-coupled receptor E5)
- FAH (fumarylacetoacetate hydrolase)
- FBXO21 (F-box protein 21)
- APBB2 (amyloid beta precursor protein binding family B member 2)
- COL11A2 (collagen type XI alpha 2 chain)
- FNBP1 (formin binding protein 1)
- FOXG1 (forkhead box G1)
- IQCH (IQ motif containing H)
- CD44 (CD44 molecule (IN blood group))
- HSP90B1 (heat shock protein 90 beta family member 1)
- CNGB3 (cyclic nucleotide gated channel subunit beta 3)
- GPC4 (glypican 4)
- ALDH1A3 (aldehyde dehydrogenase 1 family member A3)
- DOCK6 (dedicator of cytokinesis 6)
- C11orf71 (chromosome 11 open reading frame 71)
- UBE2L6 (ubiquitin conjugating enzyme E2 L6)
- NELFCD (negative elongation factor complex member C/D)
- AKAP8L (A-kinase anchoring protein 8 like)
- GPC1 (glypican 1)
- CEACAM7 (CEA cell adhesion molecule 7)
- HOMER2 (homer scaffold protein 2)
- ALDH3A2 (aldehyde dehydrogenase 3 family member A2)
- BSPRY (B-box and SPRY domain containing)
- CDC45 (cell division cycle 45)
- AP1S1 (adaptor related protein complex 1 subunit sigma 1)
- ARID1A (AT-rich interaction domain 1A)
- WFDC8 (WAP four-disulfide core domain 8)
- NR0B1 (nuclear receptor subfamily 0 group B member 1)
- CYLD (CYLD lysine 63 deubiquitinase)
- PKLR (pyruvate kinase L/R)
- DICER1 (dicer 1, ribonuclease III)
- CNOT6 (CCR4-NOT transcription complex subunit 6)
- PRCP (prolylcarboxypeptidase)
- HADHA (hydroxyacyl-CoA dehydrogenase trifunctional multienzyme complex subunit alpha)
- CCDC59 (coiled-coil domain containing 59)
- LMTK1 (lemur tail kinase 1)
- ALPK1 (alpha kinase 1)
- ACOX3 (acyl-CoA oxidase 3, pristanoyl)
- KXD1 (KxDL motif containing 1)
- NR0B2 (nuclear receptor subfamily 0 group B member 2)
- ADSS2 (adenylosuccinate synthase 2)
- NR1I2 (nuclear receptor subfamily 1 group I member 2)
- BABAM2 (BRISC and BRCA1 A complex member 2)
- ZNF287 (zinc finger protein 287)
- MTHFD2 (methylenetetrahydrofolate dehydrogenase (NADP+ dependent) 2, methenyltetrahydrofolate cyclohydrolase)
- SMYD3 (SET and MYND domain containing 3)

Down-regulated or lower (112):
- CEACAM1 (CEA cell adhesion molecule 1)
- ABL1 (ABL proto-oncogene 1, non-receptor tyrosine kinase)
- PLP1 (proteolipid protein 1)
- COL8A1 (collagen type VIII alpha 1 chain)
- ATF4 (activating transcription factor 4)
- GABBR2 (gamma-aminobutyric acid type B receptor subunit 2)
- PLSCR4 (phospholipid scramblase 4)
- ZNRF4 (zinc and ring finger 4)
- PLOD2 (procollagen-lysine,2-oxoglutarate 5-dioxygenase 2)
- POP5 (POP5 ribonuclease P/MRP subunit)
- H2BC8 (H2B clustered histone 8)
- STAT3 (signal transducer and activator of transcription 3)
- CES2 (carboxylesterase 2)
- ACSL5 (acyl-CoA synthetase long chain family member 5)
- ZNF839 (zinc finger protein 839)
- RFX1 (regulatory factor X1)
- ITIH4 (inter-alpha-trypsin inhibitor heavy chain 4)
- SRGN (serglycin)
- NPM1 (nucleophosmin 1)
- ADK (adenosine kinase)
- PSME2 (proteasome activator subunit 2)
- NAXD (NAD(P)HX dehydratase)
- DNAI2 (dynein axonemal intermediate chain 2)
- CAPG (capping actin protein, gelsolin like)
- CRYZ (crystallin zeta)
- CARMIL1 (capping protein regulator and myosin 1 linker 1)
- ASGR1 (asialoglycoprotein receptor 1)
- ZNF821 (zinc finger protein 821)
- SLC29A1 (solute carrier family 29 member 1 (Augustine blood group))
- RIMS2 (regulating synaptic membrane exocytosis 2)
- AAK1 (AP2 associated kinase 1)
- TRAPPC3 (trafficking protein particle complex subunit 3)
- ZNF91 (zinc finger protein 91)
- NRG1 (neuregulin 1)
- SERPINB3 (serpin family B member 3)
- ABI2 (abl interactor 2)
- AMIGO2 (adhesion molecule with Ig like domain 2)
- SLC38A6 (solute carrier family 38 member 6)
- BBIP1 (BBSome interacting protein 1)
- EIF3D (eukaryotic translation initiation factor 3 subunit D)
- ZP2 (zona pellucida glycoprotein 2)
- HSD17B12 (hydroxysteroid 17-beta dehydrogenase 12)
- ANKRA2 (ankyrin repeat family A member 2)
- POLR2J (RNA polymerase II subunit J)
- POLR3F (RNA polymerase III subunit F)
- SPPL2B (signal peptide peptidase like 2B)
- LMO4 (LIM domain only 4)
- SSTR3 (somatostatin receptor 3)
- SNAPC3 (small nuclear RNA activating complex polypeptide 3)
- CUL4B (cullin 4B)
- GAR1 (GAR1 ribonucleoprotein)
- CPNE6 (copine 6)
- HMBS (hydroxymethylbilane synthase)
- EIF5A (eukaryotic translation initiation factor 5A)
- SLC22A5 (solute carrier family 22 member 5)
- CFAP68 (cilia and flagella associated protein 68)
- ATP2B1 (ATPase plasma membrane Ca2+ transporting 1)
- CYP2A6 (cytochrome P450 family 2 subfamily A member 6)
- DCAF8 (DDB1 and CUL4 associated factor 8)
- JMJD7 (jumonji domain containing 7)
- SQLE (squalene epoxidase)
- PLXDC1 (plexin domain containing 1)
- ZPBP (zona pellucida binding protein)
- CPS1-IT1 (CPS1 intronic transcript 1)
- MTERF3 (mitochondrial transcription termination factor 3)
- SRC (SRC proto-oncogene, non-receptor tyrosine kinase)
- PODXL (podocalyxin like)
- NUDT2 (nudix hydrolase 2)
- PTPRF (protein tyrosine phosphatase receptor type F)
- CTAGE11P (CTAGE family member 11, pseudogene)
- DIAPH1 (diaphanous related formin 1)
- PLSCR2 (phospholipid scramblase 2)
- SRPK3 (SRSF protein kinase 3)
- SLC30A10 (solute carrier family 30 member 10)
- APOE (apolipoprotein E)
- EGFR (epidermal growth factor receptor)
- PLS3 (plastin 3)
- TMEM230 (transmembrane protein 230)
- PRKCI (protein kinase C iota)
- ARPC4 (actin related protein 2/3 complex subunit 4)
- CHM (CHM Rab escort protein)
- POLR1HASP (POLR1H antisense, pseudogene)
- ZNF84 (zinc finger protein 84)
- CADM3 (cell adhesion molecule 3)
- ZNF83 (zinc finger protein 83)
- TUBB6 (tubulin beta 6 class V)
- ZNF862 (zinc finger protein 862)
- CDC14B (cell division cycle 14B)
- ATOX1 (antioxidant 1 copper chaperone)
- ACOX1 (acyl-CoA oxidase 1)
- BCR (BCR activator of RhoGEF and GTPase)
- ASAP2 (ArfGAP with SH3 domain, ankyrin repeat and PH domain 2)
- RNASEH2A (ribonuclease H2 subunit A)
- FZD7 (frizzled class receptor 7)
- ITGA8 (integrin subunit alpha 8)
- AFM (afamin)
- SLC22A1 (solute carrier family 22 member 1)
- ENPP1 (ectonucleotide pyrophosphatase/phosphodiesterase 1)
- SPRED2 (sprouty related EVH1 domain containing 2)
- CDH13 (cadherin 13)
- PWP1 (PWP1 homolog, endonuclein)
- CHCHD7 (coiled-coil-helix-coiled-coil-helix domain containing 7)
- CTTN (cortactin)
- DHRS2 (dehydrogenase/reductase 2)
- ZRSR2 (zinc finger CCCH-type, RNA binding motif and serine/arginine rich 2)
- USP19 (ubiquitin specific peptidase 19)
- CHRNB1 (cholinergic receptor nicotinic beta 1 subunit)
- PLVAP (plasmalemma vesicle associated protein)
- CLEC7A (C-type lectin domain containing 7A)
- ITFG2 (integrin alpha FG-GAP repeat containing 2)
- ADAM28 (ADAM metallopeptidase domain 28)
- ARHGAP33 (Rho GTPase activating protein 33)
